Organism: Homo sapiens
Source: Enrichr library LINCS L1000 Chem Pert
Set type: genes differentially expressed after treatment with a drug or compound
Resource: https://clue.io/

Up-regulated or higher (68):
AGR2, ALDH3A2, ALDH6A1, APOD, AQP1, ATP1A1, AZGP1, AZU1, BTG1, C5, CCNG2, CEACAM6, CHI3L1, CPM, CTSK, CYB5A, DYNLT3, ELF5, FAIM, FAM8A1, FASN, FMO5, GABRP, GATA3, GPC4,
GREM1, GRN, HLA-F, HPGD, IGFBP2, KRT18, LUM, LY75, LYZ, MAOA, MLPH, MOK, MOXD1, PDCD4, PDZK1IP1, PTGDS, QPCT, RAB13, RAB25, RGS2, RNASE2, S100P, SEC22B, SEL1L3, SELENOP,
SFRP1, SIK1, SLC1A1, SLC35E3, SSBP2, TBX3, TFAP2A, TFPI, TM4SF4, TOB1, TPD52, TRIM2, TSPAN13, TUBB2A, TUBB2B, TXNIP, VNN1, WIPI1

Down-regulated or lower (30):
AKR1B1, HDGFL3, AXL, GPRC5B, EMP1, SERPINE1, KIF20A, PAN2, TCF4, KLK8, S100A2, SORL1, CHAC1, TGFBI, ITGB1BP1, SMAD3, ALDH1A3, LAMP5, MAPKAPK3, CLEC2B, FOSL1, CTNNAL1, RBP1, NAV3, EZH2,
PPP2R3C, TOP2A, CCR2, IGFBP3, COMP

Gene set: LJP007 PC3 24H-HG-9-91-01-10
